Gene set: ethaverine-3037
Species: Homo sapiens
Database: Harmonizome dataset CMAP Signatures of Differentially Expressed Genes for Small Molecules
Set type: small molecule perturbation
Association: gene-small molecule associations by differential expression of gene following small molecule perturbation
Measurement: gene expression by microarray

Increased expression (100):
- EPN3 (epsin 3)
- BMERB1 (bMERB domain containing 1)
- SIRPB1 (signal regulatory protein beta 1)
- FOXO1 (forkhead box O1)
- AMELY (amelogenin Y-linked)
- GABARAPL1 (GABA type A receptor associated protein like 1)
- HNMT (histamine N-methyltransferase)
- SV2C (synaptic vesicle glycoprotein 2C)
- DNAH17 (dynein axonemal heavy chain 17)
- MYOZ2 (myozenin 2)
- FBXL18 (F-box and leucine rich repeat protein 18)
- PMEPA1 (prostate transmembrane protein, androgen induced 1)
- SLC12A5 (solute carrier family 12 member 5)
- CARTPT (CART prepropeptide)
- SLC16A3 (solute carrier family 16 member 3)
- HLA-DRA (major histocompatibility complex, class II, DR alpha)
- AXL (AXL receptor tyrosine kinase)
- HTR7P1 (5-hydroxytryptamine receptor 7 pseudogene 1)
- RYR1 (ryanodine receptor 1)
- NKX2-1 (NK2 homeobox 1)
- PRKG2 (protein kinase cGMP-dependent 2)
- CCDC70 (coiled-coil domain containing 70)
- SDC2 (syndecan 2)
- ARNT2 (aryl hydrocarbon receptor nuclear translocator 2)
- IRF4 (interferon regulatory factor 4)
- MXRA8 (matrix remodeling associated 8)
- ALOX12P2 (arachidonate 12-lipoxygenase pseudogene 2)
- KYNU (kynureninase)
- EPHA5 (EPH receptor A5)
- LMTK1 (lemur tail kinase 1)
- CORO2B (coronin 2B)
- THBS1 (thrombospondin 1)
- IDS (iduronate 2-sulfatase)
- ACTA1 (actin alpha 1, skeletal muscle)
- PSG1 (pregnancy specific beta-1-glycoprotein 1)
- STX2 (syntaxin 2)
- PDE4B (phosphodiesterase 4B)
- IRF5 (interferon regulatory factor 5)
- DUSP4 (dual specificity phosphatase 4)
- CARD10 (caspase recruitment domain family member 10)
- NRG1 (neuregulin 1)
- AKR1C4 (aldo-keto reductase family 1 member C4)
- CHN2 (chimerin 2)
- TACR1 (tachykinin receptor 1)
- CATSPERZ (catsper channel auxiliary subunit zeta)
- SLC11A1 (solute carrier family 11 member 1)
- ADGRB3 (adhesion G protein-coupled receptor B3)
- MCTP2 (multiple C2 and transmembrane domain containing 2)
- PLAAT2 (phospholipase A and acyltransferase 2)
- CRNN (cornulin)
- RBBP4 (RB binding protein 4, chromatin remodeling factor)
- REEP2 (receptor accessory protein 2)
- SH3TC1 (SH3 domain and tetratricopeptide repeats 1)
- FRMD8 (FERM domain containing 8)
- PTPRJ (protein tyrosine phosphatase receptor type J)
- CYP2A7 (cytochrome P450 family 2 subfamily A member 7)
- FTH1P5 (ferritin heavy chain 1 pseudogene 5)
- ST3GAL4 (ST3 beta-galactoside alpha-2,3-sialyltransferase 4)
- KRTAP5-9 (keratin associated protein 5-9)
- INSL5 (insulin like 5)
- UGT2B17 (UDP glucuronosyltransferase family 2 member B17)
- PTGS1 (prostaglandin-endoperoxide synthase 1)
- MAOA (monoamine oxidase A)
- IL1R1 (interleukin 1 receptor type 1)
- A4GALT (alpha 1,4-galactosyltransferase (P1PK blood group))
- RECQL5 (RecQ like helicase 5)
- HTR1D (5-hydroxytryptamine receptor 1D)
- SULT2A1 (sulfotransferase family 2A member 1)
- TINAGL1 (tubulointerstitial nephritis antigen like 1)
- PCDHGA8 (protocadherin gamma subfamily A, 8)
- ABHD6 (abhydrolase domain containing 6, acylglycerol lipase)
- NR2F2 (nuclear receptor subfamily 2 group F member 2)
- DPEP2 (dipeptidase 2)
- SLC34A2 (solute carrier family 34 member 2)
- RUFY3 (RUN and FYVE domain containing 3)
- PRSS8 (serine protease 8)
- SRPX2 (sushi repeat containing protein X-linked 2)
- ECE1 (endothelin converting enzyme 1)
- PGK2 (phosphoglycerate kinase 2)
- MYL4 (myosin light chain 4)
- MYH11 (myosin heavy chain 11)
- BET1L (Bet1 golgi vesicular membrane trafficking protein like)
- CREM (cAMP responsive element modulator)
- PRSS22 (serine protease 22)
- GPR4 (G protein-coupled receptor 4)
- FTH1 (ferritin heavy chain 1)
- ICOSLG (inducible T cell costimulator ligand)
- DDAH2 (DDAH family member 2, ADMA-independent)
- SLC48A1 (solute carrier family 48 member 1)
- PAX8 (paired box 8)
- NUP188 (nucleoporin 188)
- TBC1D1 (TBC1 domain family member 1)
- HR (HR lysine demethylase and nuclear receptor corepressor)
- DDO (D-aspartate oxidase)
- ARL2BP (ARF like GTPase 2 binding protein)
- LILRB2 (leukocyte immunoglobulin like receptor B2)
- DOCK4 (dedicator of cytokinesis 4)
- AREG (amphiregulin)
- EMILIN2 (elastin microfibril interfacer 2)
- SMTN (smoothelin)

Decreased expression (99):
ACSL4, ADM, ADRB2, ADTRP, ANKRD13C-DT, APOL6, ARMCX4, ATF3, BNIP3, CCL2, CD69, CD9, CDKN1A, CFAP69, CHAC1, CHST10, CTH, CXCL8, DDIT3, DDIT4, DDX31, DYSF, EEF1A2, EGLN1, EGR2,
ENAH, ENO2, FCGR2B, GABRA2, H2AC17, HAMP, HCAR3, HMGCS1, HOPX, IDI1, INHBE, JUN, KDM3A, LRRC20, LTBP2, MAFF, MINAR1, MMP9, NARF, NCF1C, NDRG1, NEDD9, NFIL3, NIPAL2, NOL10,
P4HA1, PAK1, PECR, PHACTR1, PIGA, PLOD2, PPDPF, PRSS12, PSAT1, PSPH, PTGS2, RGS13, RGS16, RHOBTB2, RNF19A, SKA1, SLC20A2, SLC25A23, SLC2A3, SLC2A6, SLC31A1, SLC6A8, SMR3A, SPP1, STBD1,
STC2, STIMATE, SULT1A2, TANC2, TBX19, TEC, THEM6, TIAM2, TIMM50, TMA16, TMEM158, TMEM45A, TNFSF9, TNNT1, TUT1, UBE2J1, UPB1, USP5, VLDLR, ZBED1, ZCWPW1, ZHX2, ZNF292, ZNF665
